CPC002 HCC515 24H-cgp 53353-10.0
Homo sapiens, Enrichr library LINCS L1000 Chem Pert

Set type: genes differentially expressed after treatment with a drug or compound
Resource: https://clue.io/

Up-regulated or higher (43):
DLEC1 DRD1 ZNHIT3 CLASP2 ZNF783 CD81 HEMK1 ZNHIT6 TM4SF1 ELP4 ADRB3 CDC14B CPS1-IT1 CALM1 BFAR PHKB RASGRF1 ATXN10 ERG28 ZNF79 EIF1AX ALOX5AP NRSN2 ALDH7A1 DDX19A
C5 CIB2 TRIM13 AOX1 OR10J1 KYAT3 APEH ADAM10 ANKRD12 MFSD1 DNAAF2 EHD1 CDKN1B CAT FRS2 ADAM17 ZNHIT2 ZNF787

Down-regulated or lower (33):
- AASS (aminoadipate-semialdehyde synthase)
- PRKD3 (protein kinase D3)
- KAT7 (lysine acetyltransferase 7)
- RARB (retinoic acid receptor beta)
- AKAP13 (A-kinase anchoring protein 13)
- CCNH (cyclin H)
- IL22RA1 (interleukin 22 receptor subunit alpha 1)
- ST3GAL6 (ST3 beta-galactoside alpha-2,3-sialyltransferase 6)
- PMPCA (peptidase, mitochondrial processing subunit alpha)
- PGRMC1 (progesterone receptor membrane component 1)
- ADAM5 (ADAM metallopeptidase domain 5 (pseudogene))
- MAP2K7 (mitogen-activated protein kinase kinase 7)
- PTGDR (prostaglandin D2 receptor)
- EPS8 (EGFR pathway substrate 8, signaling adaptor)
- ITGB3 (integrin subunit beta 3)
- PRPF18 (pre-mRNA processing factor 18)
- NPBWR2 (neuropeptides B and W receptor 2)
- WASHC3 (WASH complex subunit 3)
- PMP22 (peripheral myelin protein 22)
- ATP6V0E1 (ATPase H+ transporting V0 subunit e1)
- ATP6V0C (ATPase H+ transporting V0 subunit c)
- LIMCH1 (LIM and calponin homology domains 1)
- INPP5B (inositol polyphosphate-5-phosphatase B)
- CYP2E1 (cytochrome P450 family 2 subfamily E member 1)
- AURKA (aurora kinase A)
- KHDRBS3 (KH RNA binding domain containing, signal transduction associated 3)
- ASIC2 (acid sensing ion channel subunit 2)
- NR2F6 (nuclear receptor subfamily 2 group F member 6)
- PNLIPRP2 (pancreatic lipase related protein 2 (gene/pseudogene))
- BAD (BCL2 associated agonist of cell death)
- PRY (PTPN13 like Y-linked)
- NR2E3 (nuclear receptor subfamily 2 group E member 3)
- DBI (diazepam binding inhibitor, acyl-CoA binding protein)
